BHLHE41
Homo sapiens, CM4AI KOLF21J CRISPRi Gene Perturbation Atlas, Harmonizome

Up-regulated genes (235):
BNIP5, SLC52A1, CABCOCO1, GPAT4, DCST1, SLC25A41, CLRN2, DKK1, PALS1, MS4A4E, LRRC56, CORO2B, TIGD3, ZNF396, EXOC1L, MGARP, KLHL22, TDRD6, GYS2, LOC124904542, PLA2G5, SPTBN5, IL12A, LRRC24, GPR87,
TERB1, CCNO, STPG3, ARHGDIA, WFDC6, ZEB2, KY, CRTAM, CACNG7, C10orf95, POLD3, PYGO1, ZSCAN12, CD8B, CCNB3, KCNT1, NPR3, ADRA2A, MT1A, ASCL5, CD48, ST18, TUBA3D, PRSS22, TAS2R1,
TFPI2, METTL24, POU3F2, DYNLT3, LGI1, QTMAN, CCDC93, COL4A2, CALHM3, ADAM2, PLEK, TMEM176B, UTF1, CFAP276, TM4SF1, PPP1R3A, OR10A3, SLC14A2, BTC, CNIH2, OR10R2, CCL24, ACSM1, FAM161B, CFAP99,
PTGES2, ABCG8, MLIP, ARHGAP36, OPRM1, KLK14, LTF, C7, CCR8, TTLL2, ICAM2, SHOX, BFSP2, HAVCR1, MAMLD1, RUSC1, SPDYE9, NOTUM, TUBB1, TAT, PLAC1, MYO1H, AKR1B15, PRDM6, FAM9C,
DUXB, PKN3, NRTN, TTC24, NUTM2B, FOXG1, LRRC74B, UTS2, PCDHGA5, CPLX4, CCR3, CYP2D6, CSAG1, SIX6, KLLN, MDGA1, FER1L5, SAMD4A, GCKR, FBP1, ADGRE3, TFEC, WNT5A, ZNF432, ALAS2,
ZNF561, RUNX3, KLF9, ZNF879, DLK2, CEL, ALX4, SEC24D, MYL10, TSPAN8, OR10G4, FIGLA, FBXO28, CLEC4D, FABP12, TRPV3, ASGR2, EVI2A, FUT6, PRORP, TDRD1, PROZ, MAPKAPK2, CTXND1, ADGRG7,
ZNF510, CLXN, CCDC187, DAND5, RNF112, SLC23A3, THBD, RAD21L1, TTC36, CDKN2B, TTPA, B4GALNT2, NWD2, AOPEP, FIMP1, LOC122539214, AVPR1B, DDN, LRTM3, TAPBPL, SLFN12L, LY6G6C, DSCAML1, CD300LF, LNPK,
GNGT2, SLC4A1, GATA6, SLC2A2, CIMIP3, PDE7B, FCER2, TMIGD2, TTC16, TMIE, CXCR5, ZNF30, IZUMO3, KCNA7, C5orf63, ALLC, MPZL2, TSPAN19, IFITM10, CD200R1, HMG20A, RFC5, STXBP4, AOC3, ATP5PF,
WFDC8, UBXN10, ICE1, PGA4, ACP3, GREM2, UBE2D4, RPL7A, CCN5, CHRND, IQGAP2, VPREB3, OLIG1, ZACN, GABBR2, ERAP2, TMPRSS11F, OR14A2, C11orf42, GJD4, S100A1, BRMS1, FAM9B, SERTM2, CCDC116,
LYVE1, AIRE, RPL26L1, GARIN5B, OR2A1, HORMAD2, UBE2U, OTOA, CTSS, RNF227
